# A549 SB431542 100NM 24H

Organism: Homo sapiens
Source: Enrichr library Sciplex Drug Perturbation Signatures 2025
Set type: genes differentially expressed after treatment with a drug or compound
Resource: https://jaspar.elixir.no/

Up-regulated or higher (500):
ABCA7, ABCB9, ABCC2, ACADVL, ACLY, ACTN4, ACVR1B, ADAR, ADCY9, AFF4, AGR2, AHCYL2, AHI1, AKR1B10, AKR1C3, AKT2, ALDH2, ALDH3A1, ANAPC16, ANAPC5, ANKLE2, ANKRD10, ANKRD13D, ANKRD33B, ANLN,
ANP32B, ANXA4, AOPEP, APLP2, APRT, ARHGAP11B, ARHGAP21, ARHGAP35, ARHGEF39, ARID2, ARL3, ATAD1, ATF7IP, ATP5F1A, ATP9A, ATXN7L1, AUTS2, AVEN, BCAS1, BCL6, BICC1, BRAT1, BRCA1, BRD9, BRI3BP,
BSG, CA12, CALR, CALU, CASK, CCDC171, CCDC91, CCNJL, CCSER2, CCT6A, CCT7, CD44, CDC25C, CDR2, CELSR1, CEMIP2, CENPE, CENPF, CENPP, CERT1, CHD4, CHD6, CHD8, CHST11, CHST12,
CLNS1A, CMIP, CNTN1, COMMD1, COMT, COPE, COX5A, CPSF2, CREBBP, CSE1L, CSNK1A1, CSTPP1, CTNNA1, CTNNB1, CTSD, CUEDC1, DCP1A, DDX56, DENND4B, DGKD, DHCR7, DHDDS, DHX29, DIAPH3, DIP2B,
DIS3L2, DLG1, DLGAP3, DNAH14, DNAJB14, DNAJC3, DNM1, DNM2, DNPEP, DPEP2, DUSP16, E2F3, EHBP1, EHMT1, EIF3B, EIF3I, EIF4B, EIF4EBP1, EIPR1, ELAVL1, ELOVL6, EMC10, EMP2, EMSY, ENO1,
ENOX2, EPB41L4A, EPDR1, ERBIN, EREG, ERMP1, ESF1, EVA1C, EXOC4, EXOC6B, EXOSC1, EXT1, FADS2, FAF1, FAM120A, FAM120C, FAM193B, FASTK, FAU, FBXL17, FBXO36, FBXO42, FBXW4, FIGN, FOCAD,
FOXJ3, FRAS1, FRMD8, GAPDH, GART, GCLM, GFOD1, GIGYF2, GJD3, GLIS3, GLOD4, GMDS, GNL2, GNPDA1, GPATCH2L, GPC1, GPHN, GPR135, GRB2, GRIPAP1, GTF2A2, GTF2IRD1, GULP1, H4C3, HECTD4,
HECW1, HELZ, HEXIM1, HLCS, HNF4G, HSP90AB1, HSPA4, HSPD1, HSPH1, ICE2, IGBP1, IGF2BP1, IGF2BP3, IGSF1, IKBKB, ILF2, IMMP2L, IMPA2, INAVA, INO80, INPP4B, IPO11, IQGAP3, ITGB1, JARID2,
KANSL1, KCMF1, KCTD1, KDM2A, KDM4B, KHDC1, KIAA0753, KIAA1217, KIF18B, KIF21A, KIF3C, KLF12, KMT2C, KPNA2, KRT18, KRT8, LACTB, LARP4B, LASP1, LGALS3BP, LGR4, LIMCH1, LIN52, LMNB1, LPP,
LRBA, LRRC41, LRRFIP1, MAGT1, MAML2, MAP3K8, MARCHF6, MASTL, MAVS, MCCC2, MCM3AP, MCPH1, MED13L, MEGF9, MELK, METTL15, MFSD12, MGRN1, MGST1, MGST3, MIS18BP1, MISP, MORC4, MPG, MSH2,
MSI2, MTCH2, MTIF2, MUSK, MYH9, MYLK, MYO19, MYO1E, MYO5A, MYOF, MYRF, MZT2B, NAPG, NARS2, NCAPD2, NEBL, NF1, NF2, NFATC2IP, NFATC3, NIPSNAP1, NLRX1, NOLC1, NOVA1, NR2C1,
NR3C1, NRBP1, NRCAM, NRDC, NRF1, NTRK3, NUP205, NUP214, NUP54, ORC3, OSBPL1A, OTUD4, OXNAD1, P2RX4, P4HA1, PACSIN2, PAFAH1B1, PARD3, PARN, PAXBP1, PBX1, PCNX4, PCSK5, PDE4D, PDE6D,
PDIA5, PDS5A, PDSS2, PEDS1, PEMT, PHF14, PHGDH, PHLDA3, PI4KA, PIBF1, PIF1, PIK3C2A, PIR, PKP4, PLCD3, PLCE1, PLEC, PLEKHA6, PLEKHG2, PLXNA2, PM20D1, POLD2, POLK, POLR1A, POLR2L,
POM121, PPIB, PPP1R12A, PPP2R2C, PPP2R5E, PPP3CA, PPP4R3B, PPP6R3, PPWD1, PRDX5, PRELID2, PRKCI, PRKRIP1, PRMT1, PROCR, PRPF38B, PRRC2B, PRRC2C, PRSS23, PSMD1, PTDSS1, PTGES2, PTPN9, PTPRA, PTPRK,
PTPRM, RAB10, RAB6A, RAD18, RAD23B, RAD51B, RAP1B, RBFOX3, RBM47, RBM6, RBMS1, RDX, REEP3, REPS1, RHOBTB1, RLF, RNF111, RNF43, RPL37, RPLP0, RPRD1A, RPS5, RRBP1, RSF1, RSRC1,
RUFY2, SACK1D, SACK1H, SAR1A, SCO1, SCYL3, SEC13, SEM1, SENP5, SEPTIN9, SF3B3, SFMBT2, SFSWAP, SFT2D2, SH3D19, SH3PXD2A, SH3RF1, SLC1A5, SLC22A23, SLC25A5, SLC31A1, SLC35D2, SLC39A6, SLC3A2, SLC41A2,
SLC7A11, SLC9A2, SLCO3A1, SLF1, SMAD3, SMARCC2, SNRPB, SNRPD2, SNTB2, SNX1, SPIDR, SRGAP1, SRGAP2, SRSF7, SSH2, STK24, STRBP, STRN3, STT3B, SUMF2, SUPT5H, SYT1, SZRD1, SZT2, TAF1B,
TAF3, TAF4, TAF5L, TASP1, TBC1D5, TBL3, TCF12, TEAD1, TESC, TGFBR2, TGFBR3, THADA, THRAP3, THSD4, TKT, TM4SF20, TMCC1, TMEM123, TMEM131, TMEM135, TMPO, TMSB10, TMTC2, TNKS, TNKS2,
TNRC18, TNS3, TOMM40, TOP6BL, TP53RK, TPX2, TRAP1, TRAPPC9, TRIM28, TRIM44, TRMT1L, TSPAN4, TTC9C, TTLL4, TXNDC15, UBA2, UBAC2, UBB, UBC, UBE2R2, UBXN4, UGDH, UGGT1, UGGT2, UIMC1,
UPF2, USP24, USP9X, UTP4, VCP, VEZT, VIM, VPS13A, VPS45, WDHD1, WNT7B, XPNPEP3, YAF2, ZC3H14, ZFC3H1, ZFHX3, ZMYND8, ZNF133, ZNF33B, ZNF37A, ZNF800, ZNRF2, ZRANB3, ZSWIM5, ZSWIM6

Down-regulated or lower (500):
ABCC1, ABCC3, ABL2, ACACA, ACSL3, ACTG1, ACYP2, ADGRG6, AGPAT5, AGTPBP1, AHNAK, AK1, AKAP8, AKR1B1, AKR1C1, AKT3, ALDH1A1, AMIGO2, ANK3, ANKIB1, ANKRD28, ANO5, ANXA1, ANXA2, AP2B1,
AP2S1, AP3B1, APP, AQR, ARHGAP10, ARHGAP26, ARHGAP5, ARHGEF28, ARL15, ARSL, ASAP1, ASH1L, ASXL1, ATOSA, ATP1B1, ATP8B1, ATXN1, ATXN2, ATXN3, B4GALT1, B4GALT4, BAIAP2L1, BAZ1B, BAZ2B, BCAS3,
BLTP3B, BTBD7, BTBD9, C5, CACNA1D, CADM1, CADPS2, CAPNS1, CAPZB, CATSPERB, CBFA2T2, CCDC57, CCND1, CD109, CD46, CD55, CEACAM6, CFH, CLASP1, CLINT1, CLIP1, CLIP2, CLMN, CLTC, CLU,
CNOT10, CNOT6, CNTNAP3B, COASY, COX6B1, CP, CREB3L2, CRIM1, CRTC3, CTNND1, CTSB, CUX1, CYB5B, CYSTM1, DCAF7, DCBLD2, DDX17, DDX5, DENND5A, DENND5B, DHRS3, DIAPH1, DIP2C, DLG5, DNAJC1,
DNAJC11, DNMBP, DOCK5, DSPP, DSTN, DUSP4, EAPP, EBPL, EEF1D, EEF2, EFNA5, EIF2AK2, EIF2S1, EIF4G3, EIF5AL1, ELF2, ELF3, ENSA, EP300, EPB41L2, EPHX1, EPS8, ERC2, ERRFI1, ETFA,
ETV6, EXOC6, EYA4, FAM222B, FAT1, FBXL20, FGA, FGD4, FGD6, FGFR1, FGG, FLNB, FN1, FNBP4, FOSL1, FZR1, GABPB1, GABRB3, GATAD2B, GDI2, GFM1, GINM1, GLS2, GLYR1, GNAQ,
GOLM1, GPATCH8, GPCPD1, GPRIN3, GPX2, GRAMD1A, GRIN2D, GRN, GSPT1, GSR, HEATR5A, HEATR5B, HERC2, HERC4, HGD, HIF1A, HM13, HNRNPC, HOMER2, HSP90B1, IARS2, IER3, IGFBP3, IGFBP4, IL6ST,
IPO9, IQCJ-SCHIP1, IQGAP1, ITCH, ITGA2, ITGA3, IWS1, JMJD1C, JUP, KATNIP, KDM6A, KHDRBS1, KIAA0319L, KIAA1549, KIF3B, KIF5B, KLF3, KLHL23, KLHL5, KMT2A, KPNA6, KRT81, KTN1, LAMA5, LAMC1,
LAMP2, LDHA, LIMS1, LMCD1, LMTK2, LONP2, LPGAT1, LPIN2, LRCH1, LRIF1, LSG1, LTBP1, MACF1, MACO1, MACROD2, MAGI3, MAP3K14, MAP3K20, MAP4, MBTPS2, MCU, MDFIC, MED27, METTL16, MLEC,
MLPH, MPHOSPH10, MRC2, MRPS23, MRTFA, MRTFB, MSN, MTHFD1L, MTUS1, MUC5B, MYADM, MYH10, MYO10, MYO1D, N4BP2L2, NAP1L1, NBEA, NBEAL1, NCOA2, NCOA3, NCOA7, NCOR1, NCOR2, NECTIN2, NEDD9,
NFE2L2, NIPSNAP2, NLK, NOP58, NRG1, NRP1, NT5C2, NTN4, NUAK1, NUFIP2, NUMB, OLA1, OPHN1, ORAI2, OS9, PAPOLA, PAPPA, PAQR5, PARP4, PCDH9, PCDHB16, PCED1B, PCNX2, PCYOX1, PDE8A,
PDGFD, PDXK, PGK1, PGM2L1, PIAS1, PICALM, PIK3CB, PIN4, PITPNA, PKM, PLA2G4A, PLD5, PLEKHM2, PMEPA1, POLA1, POLR2A, PON2, POTEF, PPA2, PPARA, PPARG, PPM1B, PPM1H, PPP4R1, PRKCA,
PROS1, PRPF3, PRR14L, PRTG, PSMD12, PTEN, PTK2, PTMS, PUM2, PYGB, RAB3GAP2, RABGAP1L, RALGAPA1, RASSF3, RAVER2, RB1CC1, RBM15, RBM23, RBM26, RBM33, RBM39, RC3H2, RERE, REV1, RFX7,
RHOQ, RHPN2, RIOK3, RNASE1, RNASE12, RNASE3, RNF145, RNF149, RNF19A, RNF213, RNF38, ROBO1, ROCK2, RPAP2, RPL11, RPL13A, RPL15, RPL18, RPL27, RPL28, RPL38, RPL5, RPLP1, RPS18, RPS2,
RPS4X, RPS7, RRAS2, RSBN1L, RTN3, RYBP, SAMD4B, SASH1, SCAF11, SCD, SCFD2, SCN9A, SEC23A, SEC24B, SENP6, SEPTIN10, SERINC3, SERPINE1, SESTD1, SETD2, SETD5, SEZ6L2, SF3B1, SFTPA2, SGMS1,
SHLD2, SHTN1, SIN3A, SIPA1L1, SIPA1L3, SKIL, SLA2, SLC12A2, SLC23A1, SLC25A13, SLC2A1, SLC38A2, SLC39A14, SLC39A9, SLC49A4, SLC7A7, SLTM, SMAD2, SMC6, SMG1, SMG6, SMOX, SMURF2, SNRPG, SNX14,
SOS1, SPATA6L, SPPL2A, SREBF1, SRFBP1, SRPK1, SRPK2, ST6GAL2, ST8SIA4, STAG2, STAT3, STOX2, STRN, STXBP5, TACC2, TAGLN2, TANC2, TAOK1, TBC1D8, TBL1XR1, TCF25, TFDP2, TFPI, TGFBI, TGOLN2,
THOC2, THSD7A, TJP1, TLK2, TMED10, TMEM156, TMEM164, TMEM245, TMEM65, TMOD3, TNFRSF10A, TNFSF15, TP63, TPD52, TPI1, TPM3, TPM4, TPR, TPT1, TRAF3, TRIM5, TRIO, TRMT112, TRPC4AP, TRPM7,
TTC19, TTC28, TUT7, TXN2, UBA52, UBAP2, UBE2K, UBE2O, UBE2Z, UBE3C, UBL4A, UBN1, UBN2, UBR1, UCK2, UQCC1, USP25, USP4, VCAN, VCL, VGLL4, VOPP1, VPS13C, VPS35, VPS53,
VWA8, WDR82, WIPF1, WWOX, XPO1, XRN2, YAP1, YWHAE, YWHAQ, YWHAZ, ZBTB20, ZBTB4, ZCCHC7, ZFAND6, ZFP36L1, ZFX, ZKSCAN1, ZMAT4, ZMYM2, ZMYM4, ZNF346, ZNF562, ZNF609, ZNF638, ZNF766
